Gene list: SPPL2B
Species: Homo sapiens
Database: Enrichr library LINCS L1000 CRISPR KO Consensus Sigs
Set type: genes differentially expressed after knockdown, knockout, mutation or overexpression of the named gene
Resource: https://maayanlab.cloud/sigcom-lincs/#/Download

Up-regulated or higher (249):
ECI2, COA1, DYRK4, MYBPC1, ZBTB38, PRKCQ, CD200, HSDL2, KIF20A, CGRRF1, DIRAS3, RPRD1A, REEP1, PLN, LRRC17, MRPL39, ERGIC3, SORL1, NUCKS1, SORBS1, RSL24D1, MYH2, APOB, POLE3, TNNT1,
HACD1, APOA2, TXNIP, PDE8B, DLK1, PDLIM3, TNNI2, AK4, MAGT1, NUSAP1, AP1S2, PRIM1, CXCL12, GPR37, CCNE2, PEX11A, CCNG1, SKP1, MAT2B, MYL1, CHI3L2, ZNF91, OIP5, THYN1, PCSK1N,
DSN1, RCN2, CDCA4, CETN2, PRKD3, SUB1, COMMD10, PCLAF, KLHL41, SYNM, COPS4, TRPS1, PTTG1, ITGB3, ADD3, HIGD1A, RPA3, PSMD10, POLE2, DHTKD1, RBP1, RPP30, KHDRBS3, COMMD8, GAP43,
IDH2, ANO10, NPM1, EVI2A, ATRAID, HMMR, DHFR, MYL2, CD300A, ARHGAP15, LYZ, ASH2L, ASPM, TNNI1, TIPRL, VBP1, PCM1, BTBD1, PEG3, GCA, TIMM22, NUP37, SLC26A2, GEMIN2, ST3GAL6,
LDB3, TCEAL9, MAMLD1, ENPP1, CD52, GAD1, ARL6IP1, EXOSC9, GINS2, GOLGA7, ACAT2, EAPP, ACTA1, BIRC5, NRGN, MORF4L1, MIS18A, NSL1, CD48, ADK, SELENOW, FAM216A, ACTN2, DHRS2, CPVL,
PTK2, LTF, MAP2K5, GGH, GFAP, TMOD1, PADI2, MRPS16, MYOT, ASCL1, LAPTM5, TMEM14B, CRIP2, HMGB2, ARPC5, DES, RMI1, CEP55, TMEM38B, TM9SF3, CRBN, PLPBP, SCGB2A1, TMT1A, METTL5,
PKIA, GLO1, DKK1, CDH2, TF, PMP2, MYOZ2, IFRD2, CA3, ITGAE, SLC5A6, PROM1, TRMT2B, RGS10, LSM1, NUDT6, ZNF652, TCEAL1, RGS1, KRCC1, GLIPR1, PBX1, CSRP3, TNNC1, COQ2,
PLK1, KCNJ16, ITM2A, NEK2, NUDT21, RDX, DOK5, PDIA3, NKX2-2, RFC5, GSTO1, CUTC, TPM3, ERLIN2, SELL, HADH, RNASEH2A, PPP3CB, GNAS, TIMM8B, CST3, GINS1, AFP, AHSG, MAD2L1,
SOX11, TMEM165, DLGAP5, FABP7, MB, SLC2A4RG, CDKN3, MEF2C, CHI3L1, PPP1R2, CLU, PCP4, DNTT, ATP5F1C, SCRG1, AQP4, GPC3, GPM6A, LANCL1, NDUFA9, CHEK2, HELLS, LY6H, SLN, FAM107A,
TXNDC9, DDX50, OXSM, RPL26L1, CDCA3, SMPX, FCER1A, ZNF226, BARD1, OLFM1, HPF1, GALNT6, LGALS1, MYBL1, TNIK, ZBED8, CCNA2, TRMT5, TMED2, WASHC3, PLEKHF2, SH3BGR, MCUB, FHL1

Down-regulated or lower (244):
SH3BP4, PLXNA1, RIN2, ACTN4, FBLN1, C2, TGFBI, BCL3, FOSL2, DAAM2, RBM47, PHLDA2, ISLR, TP63, CDKN1A, CXCL5, CTSL, INHBA, KDM5D, STC1, SPRR1A, COL16A1, MAGEA6, S100A2, C1QB,
SOCS1, ECM1, C1S, APOL1, INPP4B, CNOT4, CXCL1, GJA1, PLEKHM1, DCN, ALDH1A3, DHCR24, JCHAIN, TNFAIP2, MFSD1, JAG1, FSCN1, BRD4, MAOA, BIK, SCEL, LPCAT1, MALL, TTC39A, MYH9,
IL1B, EZR, RABEP2, ARNT2, RELB, DUSP5, CEACAM7, AP3D1, GPNMB, KIAA0930, COL6A2, TOX3, PCSK5, SQSTM1, RALB, CSTA, LAMC2, KRT17, POU2AF1, PLAU, EIF1AY, PERP, KLK11, PCOLCE, AKAP12,
COL6A3, MYO1B, CTSA, COL7A1, GCNT3, IL1RN, IRS2, AGTR1, NVL, SAMD9, HMOX1, DSP, HSPA1A, MT1HL1, KRT16, FKBP11, DNMT3A, PRKD2, PXN, KLK10, SLC39A8, IGHMBP2, TGM2, SPON2, NCOR2,
ATP6V0D1, NR4A1, MAP7, CTSK, PI3, CA12, GALC, CYP4B1, CRISPLD2, PLXNB2, CEACAM6, CCN2, AQP3, MT1G, EGFL6, CD248, CTNND1, TRIB3, FOSB, FXYD3, KRT6B, OSR2, LYPD3, CITED2, MICAL1,
ZC3H12A, SERPING1, EGR1, GPRC5A, TSC2, FTH1, HSPA2, SYNPO, FNDC3B, RIMS3, SPRR3, LY6D, TICAM1, TMEM45A, LGALS3BP, CD55, PMP22, ADM, MCOLN1, ETS2, GULP1, EPHA2, MMP2, CHAC1, KRT6A,
SCPEP1, PLXND1, PDLIM1, TRIM29, TACSTD2, MNT, IRF7, TAX1BP3, MLLT11, BGN, MX1, RARRES2, TMEM176B, OSBPL10, RRBP1, PPL, COL4A1, NXN, DUSP10, S100A9, CRCT1, SERPINB2, TNS3, SF3B2, LRRC32,
DNAJC12, CDIPT, VDR, GSTP1, COL15A1, RND3, SLC2A6, S100A12, MMP12, COL5A2, DDX3X, MINK1, ADRB2, AKR1B10, RUNX3, GLOD4, SNAI2, MET, SPR, ACADVL, CXCL13, STIP1, MGLL, TMPRSS2, MLPH,
RNF19B, GPX2, HSPA6, PIM1, SIK1, AEBP1, SLC7A8, SPRR1B, MT1X, GRN, MVP, MT1H, EPHX3, ELF4, PRPF3, FHL2, RAB38, MUC5B, SERPINB5, IGF1R, CCL13, COL1A1, HSPA9, IFI27, AKR1B1,
MAGEA3, HSPH1, KRT14, S100A7, S100A11, SERPINB4, CDK5RAP3, SPRR2B, SPATA20, ASS1, CST6, CEACAM5, PRAME, ENAH, SERPINB3, IGF2R, GADD45A, RHCG, LAMB3
